Set: Ccl21 Antigen-Expressing Networks Autoimmune GSE130979 2
Species: Mus musculus
Database: Enrichr library RNAseq Automatic GEO Signatures Mouse
Study: GSE130979
Set type: genes differentially expressed between conditions of a GEO RNA-seq study

Up-regulated or higher (250):
4833418N17Rik, A830018L16Rik, Ablim3, Acp5, Adgrb2, Adgrf4, Adgrf5, Amigo2, Ano5, Anxa8, Anxa9, Ap4e1, Apol7a, Aqp1, Aqp5, Arhgap29, Arhgdib, Asic2, Bnc1, Tat, Atg3, Atp6v0a4, AU021092, AW551984, B3gnt7, Bace2,
Bcar3, Bcl2l11, Begain, Bend4, Bicdl1, C130074G19Rik, Cadm4, Cav1, Cavin2, Ccdc171, Ccdc187, Ccdc69, Ccdc85a, Ccdc85c, Ccdc92, Cd109, Cdh23, Cfap69, Chst4, Cldn15, Cntnap3, Col11a2, Col4a6, Col6a5, Crb2,
Crim1, Crls1, Ctnnal1, Cybrd1, Cyp2s1, Dhrs9, Dmkn, Dnajc6, Dpysl5, Dync1i2, Ecel1, Ephb1, Ephb6, Esam, Espn, Esyt3, Fabp3, Faim2, Fam180a, Fam184a, Fbxo33, Fbxw17, Fgf1, Fgf16, Fgf9,
Flrt1, Fmod, Foxo6, Frmd5, Fyb1, Gata4, Gata5, Gcnt1, Gdpd5, Ggta1, Gjb3, Gjb5, Gm15280, Gm15785, Gm21013, Gm8113, Gm904, Gm9765, Gm9925, Gpm6a, Gpr179, Gpr68, Gprc5a, Grem2, Ngb,
H2-M2, Hacd4, Herc6, Hjurp, Hspb1, Htr4, Il16, Il22ra1, Inka2, Irf5, Isx, Isyna1, Kank4, Kcnab1, Kcnd3, Kcnh3, Kdr, Krt14, L1td1, Lamc3, Lgals7, Lgr5, Lmcd1, Lnx2, Lratd1,
Lrrn4, Lrp2, Lypd8, Mapk4, Lpcat4, Mctp2, Mdfic2, Megf6, Mgat3, Mical2, Mpzl2, Mras, Mroh2a, Msln, Muc16, Mybpc2, Myl7, Myom3, Ncoa4, Nkain4, Nol4l, Npnt, Nrgn, Nrxn2, Nxnl2,
Nxph3, Osbpl10, Parvb, Pcdh15, Pcnx2, Pdlim3, Phyhip, Piezo2, Pkhd1l1, Plaur, Plekhb2, Plekhg5, Plxna4, Pou3f1, Ppfibp2, Ppl, Ppp1r16b, Prr15, Prune2, Psd, Ptger3, Ptk2b, Ptpn13, Ptprq, Rab6b,
Rarres1, Rbm28, Rimklb, Rin1, Rnf112, RP24-560O24.2, Rpp25, Rspo1, Rspo2, Scel, Scn10a, Scn3b, Sh3rf2, Shisa2, Shisal1, Sik2, Slc16a1, Slc16a4, Slc23a3, Slc23a4, Slc24a4, Slc26a3, Slc27a3, Slc39a8, Slc6a4,
Slco2a1, Slpi, Smtnl2, Sox12, Spata31e3, Speg, Spock3, Sstr4, St8sia1, Star, Steap2, Stk10, Stk26, Sulf1, Sv2a, Syk, Synpo2, Tagap, Tbx18, Tent5c, Tgm1, Tll1, Tm4sf1, Tm4sf5, Tmem132d,
Tmem151a, Tmem154, Tmem255a, Tmem62, Tmem98, Tnfaip8l3, Tnfsf13, Tns4, Trem2, Trf, Tspan13, Ttc9, Ugt1a7c, Unc45b, Upk1b, Upk3b, Vmn1r-ps128, Vwa3a, Wasf1, Wipf3, Wnt2b, Zfp185, Zfp57, Zfp579

Down-regulated or lower (250):
Etv5, Eda, Enpep, Galnt17, Pdgfrl, Nrp1, Pdzd2, Glce, Lmo2, Rspo3, Pcdh18, Dpep1, Akr1c18, Adamtsl3, Robo2, Kcp, Camk1d, Ace, Gng10, Impdh1, Atp1a2, Spon2, Jam2, Rtl9, Aldh1l1,
Tek, Ctsh, Itih5, Serpinf1, Fstl1, Cd55, Fgf7, Ccl11, Rab3il1, Dpt, Calcrl, Ms4a4d, Cxcl14, Chrm3, Klf14, Nlgn3, Cxxc5, Stambpl1, Efhd1, Colgalt2, Pdgfra, Col15a1, Ebf2, Fndc4, Dner,
Kcnn3, Hspg2, Errfi1, Pcolce2, Pcsk5, Niban1, Lum, Aplnr, Rtl3, Plcl2, D630003M21Rik, Serpine2, Ccn3, Snx18, Myl9, Dchs2, Itm2a, Thy1, Notch3, Sparcl1, Igsf10, Srpx2, Tspan11, Gdf10, Myoc,
Arrdc3, Limch1, Lgi2, Peli2, Prdx4, Thsd7a, Pi15, Aspn, Egflam, Kdelr3, Spry1, Bcat1, Sec16b, Tspan9, Igdcc4, C1qtnf5, Adamts16, Adm, Zhx3, Pla1a, Lpin3, Lrrc55, Col4a1, Galnt16, Ret,
Gsn, Nid1, Tiam1, Mxra7, Gask1b, Il17d, Phlda1, Sh3kbp1, Ces1d, Apba1, Prrx1, Col5a3, Heyl, Alpl, Abcd2, Ebf3, P2ry14, Creb5, Hic1, Lmx1a, Mfap2, Fat4, Pcdhb3, Nuak2, Mmp2,
Lamc1, Slc29a1, Fgf10, Itga11, Fap, Adamts12, Thbs2, Naalad2, Lsp1, Dnm1, Lpar4, Pxdn, Col6a3, Igfbpl1, Plekhg1, Adamts14, Cyp20a1, Lonrf2, Lama2, Tmcc2, Tcf21, Kcnk2, Entpd1, Sytl2, Ctsk,
Ebf1, Plpp3, Pxylp1, Hecw2, Penk, Akap19, Plau, Svep1, Arl15, Pmepa1, Dlk1, Aif1l, Ecm2, Duox1, Has2, Gabrb2, Cped1, Slc16a2, Olfm1, Fbn1, Ackr4, Aff3, Lpl, Lpar1, Lsamp,
Tubb4a, Ankrd50, C1galt1c1, Gpc6, Nectin1, Nav3, Col4a2, Lrrc17, Slit3, Pcdh1, Lrig1, Lbh, Mfap4, Ext1, Sobp, Trib2, Klhl13, Rai2, Tril, Gucy1b1, Pcdhb11, Fyn, Mafb, Cmklr1, Adam19,
Qpct, Pi16, Ap1s2, Scn7a, Tmem97, Scara5, AI464131, Coxfa4l2, Opcml, Ltbp1, Itga8, Gadd45a, Akap12, Abca8a, Dapk2, Fmo1, Prokr1, Gas7, Srpx, Marcks, Nrcam, Enpp3, Clmp, Iyd, Vtn,
Pcdh19, Ece1, F3, Nox4, Lrrc32, Tshz2, Tmem100, Anpep, Robo1, Smoc2, Adra1a, Ssc5d, Coro2b, Pcdh12, Eln, Art3, Scg3, Antxr2, Padi2, P2ry1, Ntrk2, Mest, Gpr165, Tmod2, Dact2
